Gene list: CPC019 VCAP 24H-BRD-K82594686-10.0
Species: Homo sapiens
Database: Enrichr library LINCS L1000 Chem Pert
Set type: genes differentially expressed after treatment with a drug or compound
Resource: https://clue.io/

Up-regulated or higher (40):
ALMS1, ARHGAP22, ASPH, ASPN, BLK, CACNA1I, CACNB2, CCDC144A, CEP104, CIB2, DEFB1, DTNA, EIF2B3, ESR1, HAVCR1, IL16, IMPG1, ITFG2, ITIH3, KBTBD11, LGR5, MSX1, NCK2, NUBP2, PLS1,
PLSCR2, POLR3F, PPP2R5D, RABGAP1, RFX1, RNASEH2A, SERPINB3, SLC30A10, SLC38A6, SNAPC3, SNHG20, SPDL1, SPINK2, SRC, TDRD3

Down-regulated or lower (30):
ACOT7, ALOX5AP, APOC4, BAMBI, BLCAP, BMP3, CBLL1, CDK16, CEBPE, CROCC, DLEC1, EPS8, GRM1, GRN, HBS1L, HCG4B, HSPA13, LIN7A, LOC644450, MNAT1, MRM1, NOSIP, NPBWR2, NPRL3, NRF1,
NUP133, OGDH, RBM15B, SATB1, ZNF451
